Gene list: Epscs differentiation upregulated circrnas, PMC5798954 (Table1)
Species: Homo sapiens
Database: Enrichr library Table Mining of CRISPR Studies
Study: PMC5798954
Set type: hits from tables of published CRISPR screens

Genes (59):
A2ML1, ACVR2A, AFDN, AFF1, ASAP2, BMAL2, C1orf116, CDK14, CFLAR, CLIP1, CLIP4, CPEB2, CTSV, DHRS3, DLG1, DOP1B, DSC3, FCHO2, HECTD1, HERC4, HOMER1, IFFO2, IGF2R, KLHL21, LPIN1,
MAP3K4, MBOAT2, MDM2, MED13L, MUC16, MYO5B, N4BP1, NCOA2, NEAT1, NPEPPS, NR3C1, NRIP1, PICALM, PTPN13, RAB11FIP1, RAD23B, RAPGEF5, RASA2, RBM47, RC3H1, SAFB2, SHOC2, SLAIN2, SLK, TMEM86A,
TPST1, UQCRC2, USP25, YPEL2, ZFY, ZNF394, ZNF91, ZRANB1, ZSWIM4
